Organism: Homo sapiens
Source: Harmonizome dataset CMAP Signatures of Differentially Expressed Genes for Small Molecules
Set type: small molecule perturbation
Association: gene-small molecule associations by differential expression of gene following small molecule perturbation
Measurement: gene expression by microarray

Increased expression (99):
ADCY2 AGFG1 AGFG2 ALOX5AP ARTN ATG10 B9D1 BEGAIN BMP7 CALD1 CAMK1D CES1 CHST1 CLCN4 CLEC3B COBLL1 COMT COPZ2 CREB3L1 DIAPH2 DNAI4 DSCC1 EGR1 EVX1 FGF18
FTCD GGA1 GNAT2 HECW1 HEXA HPX ICA1 KCNIP1 KIR2DL5A KLK13 LAMA2 LPA MED25 MLN MNMIP1 MON2 MT1G MUC8 MYO9B NCOR2 NDNF NECTIN1 NUP188 OSBP2 PAX2
PBRM1 PCDHB3 PDE6C PHOX2B POM121L2 PTCRA PTGIS PTGS1 PTPRN2 RASL11B REC8 REM1 REPS1 RGS4 RPA4 RPH3A RUNX1 SDHB SDS SEL1L SELPLG SENP5 SGCD SIGLEC8 SIRPA
SLC12A4 SLC2A5 SLC35D1 SLC7A8 SORBS2 SPOCK2 SPRR3 SRCAP SSTR5 SV2B SYCE1L SYT2 TBX1 TBXT TMEM176A TNN TRAF4 TRIM25 UBR4 VAC14 XDH ZMYND8 ZNF155 ZZEF1

Decreased expression (96):
ADAMTS5 ADAP2 ADCY6 AGPAT4 ALPP ANKH ARSB AURKC BDKRB1 C3 CCDC7 CCDC71 CCT6B CHRNB2 CLCA1 CLUHP3 CNPY4 CPLANE1 CTC1 CYP2W1 DENND2D DGKE DMBT1 DYRK3 EDC3
EPN3 ERN2 EXD3 EXO5 FBXL15 FBXL7 FLVCR2 GAREM1 GSTCD H2AC14 HERC3 HOXA7 IL15RA KDM4D KIAA1549L KRT86 LYPD3 MAP3K20 MARK1 MBNL3 MC1R MCMBP MED31 MLYCD MMP9
MRPL44 MX1 NPY1R OR12D2 PACS1 PAIP2B PER3 PODNL1 PREX2 PRR15L RGS19 S100A3 SCAI SCEL SEMA4D SETD1A SH3BGR SLC12A8 SLC16A6 SLC22A14 SLC4A1AP SLC68A1 SLN ST6GALNAC5 STAG3L4
SUGCT SYNE3 SYT17 TAGLN TICAM1 TMEM74B TRAC TUBB2B UNC93B1 USP6NL VGF VLDLR WDR4 ZNF205 ZNF214 ZNF222 ZNF442 ZNF749 ZNF76 ZNF778 ZNF862

Gene list: flunixin-3713
